Set: CRCGN017_MCF10A.TP53.M_24H:E22
Species: Homo sapiens
Database: Harmonizome dataset Carcinogenome Chemical Perturbation Carcinogenicity Signatures
Description: sodium (e)-4-hydroxy-3-((4-sulfonatonaphthalen-1-yl)diazenyl)naphthalene-1-sulfonate 105.18 um perturbation at 24 h in MCF10A.TP53.M (Carcinogenome)
Set type: small molecule perturbation
Association: gene-small molecule perturbation associations by differential expression of gene following small molecule perturbation
Measurement: gene expression by L1000 assay

Increased expression (71):
CCP110, MAPKAPK5, GNAI1, DYRK3, SLC25A13, SPAG4, MSRA, SLC25A14, IGHMBP2, GNA15, PUS7L, PAQR3, ACAA1, MNAT1, TIMP2, PIAS3, SLCO3A1, AGTR1, IRAK3, PTK2, TTLL7, PLPPR1, PDZD8, HSD17B3, BRMS1L,
TPST1, TBC1D16, MRPL11, AUP1, WASF1, ONECUT2, AQP5, COMP, PRR7, TMEM121, HOXD1, NXN, GCN1, KLHL2, MINPP1, PRTN3, TOGARAM1, CAMKMT, CCNA1, CLASP2, ANOS1, PTPRZ1, DNAAF11, AGO2, DYNC2H1,
BNC1, SLC22A3, TLR2, DHX57, CYP7B1, KCNJ12, KCNS3, FXYD7, RPGR, YTHDF1, RXYLT1, P4HA1, GNAT3, SNRPF, ANKRD6, ORM2, MLF1, GPR87, CPB2, TULP4, NOC4L

Decreased expression (55):
LDHD, KDM3A, DERA, IARS2, TRAPPC3, TCTA, ATP6V1D, IMMT, MIDEAS, CD247, RPP38, OSBPL11, VTI1B, ANKMY2, COQ9, GRAP2, TMEM186, TRAT1, RNF11, ANPEP, PCNT, ZDHHC7, GATD3, ANXA2, THAP11,
SH2D1A, MLYCD, PMS2, HSD3B2, HIF1A, DLST, PSMC2, CASP9, ATP5PB, CEP63, GABARAPL2, GZMB, ACADS, AFG3L2, TSEN34, ATP5PF, SNW1, PHYH, CD96, EIF2B2, ITGAL, ELF2, TNFRSF1B, PTCD1, NOP53,
ZNF185, ARID4A, CARHSP1, LLGL2, GNG12
